Organism: Mus musculus (genes given as human orthologs)
Source: Harmonizome dataset RummaGEO Drug Perturbation Signatures
Set type: drug perturbation
Association: gene-drug perturbation associations by differential expression of gene following drug perturbation
Measurement: gene expression by RNA-seq

Increased expression (217):
SLC49A4, GABRB3, NCALD, PDHB, NUBP2, PIGW, MB21D2, FAM47E, LAP3, NARS2, CYP27A1, GNA14, SMIM41, PDZD11, GLUL, ARFGAP1, ERO1B, EIF2S1, NALF2, PTPRU, EEF1E1, CYP7B1, AKIRIN1, CES4A, YTHDF1,
ELOVL3, KAT14, HIP1R, SERPINA12, YKT6, MRPL22, DHX29, SLC1A2, DNAJC11, COX18, CTH, ZBTB22, TACC1, RANGAP1, ACACB, TMEM69, PDILT, TSEN15, DIO1, C2orf68, MARK3, HYOU1, C6, RWDD4, PSMD14,
LMTK1, TYMP, NOP9, BECN1, MRPS31, RBBP4, PSMA1, AASDHPPT, ALAS2, NSMF, DNAJB11, CYB5B, SEMA4F, PDHX, TSC22D1, MZB1, HSPA14, NVL, UNC50, CLSTN3, TUBA1C, HIGD1A, DHX30, TIMCC, HAO1,
NPRL3, TIAM2, UCK1, PJA1, CA3, TIMM9, LAD1, SPAG16, PELO, PYGL, EGFR, PI4K2A, SLC22A7, GPD2, UBLCP1, MCM10, SNX11, HARS2, ACMSD, AFG1L, CYCS, USP39, ZFAND4, COLGALT2, BPNT1,
SPRYD7, LTB4R2, FOXK2, TUBD1, MEOX1, IRX1, SEC13, MYO6, BPGM, PPRC1, ATG13, HDHD3, TRMT10C, SERPINA9, FH, HSPA4, DNAAF10, SCP2, SSBP1, METAP1, TRUB2, SLC35B1, ABCF2, GASK1A, PHLDA2,
QRSL1, FOXRED1, SLC30A9, FBXO22, AFG2A, CCT6A, TTC39C, ABHD5, TADA1, MYBBP1A, LETM1, GPS1, SRRT, MCTS2, ARL6IP1, TUBB4B, AEN, SMU1, KPNA2, LTV1, LACTB2, RBM12, SLC25A17, NSD3, OLIG1,
KYNU, NCBP1, SRSF3, CBS, L3MBTL2, SUCNR1, TMX4, NFATC2IP, TMEM243, PDCD4, CYP2U1, TDG, CEP43, FITM1, PPID, CES3, TRIP4, RNMT, WIPI1, MLXIPL, ADGRF1, TSLIG3A, PRELID3B, CTPS1, STIP1,
RAMAC, CRNKL1, DEPDC7, ACSL6, LIFR, RPRD1A, SSR1, TRUB1, PNPLA7, PLEKHA3, HIRA, GORASP2, DDC, CREM, SMIM14, RTN4IP1, SRD5A1, TM7SF2, TRHDE, FMN2, SEC22B, USP14, POLB, PSPC1, H3C13,
CS, ITPA, ABCB10, HNRNPAB, CHRNA4, POLR3K, ABCB11, CNOT8, BYSL, TTC7B, WDR75, ARMC1, NUDT7, AFG2B, METTL3, MTREX, AACS

Decreased expression (194):
ABCC3, ABCC4, ABCD2, ABI2, ACAD10, ACCS, ADH1C, AFP, AGT, ALB, AMPH, ANAPC5, ANGPTL3, APCS, APOA4, ARAF, ARHGAP31, ARMC12, ASAP3, ASRGL1, ATOH8, ATP6V0D2, B4GALNT2, BAIAP2, BNIPL,
BRCA2, BRME1, BSG, BTBD18, BTG1, C17orf58, C1QB, CABCOCO1, CALN1, CBR1, CD1D, CD63, CDKN2C, CDO1, CENPM, CERS6, CFAP410, CHMP4C, CHRM1, CKS2, CLMP, CLN6, CMIP, COL4A6, COQ8B,
CP, CRAT, CRY1, CTPS2, CTSA, CTSC, CTSD, CUL7, CUX2, CYP39A1, DENND5B, DPYS, DYNLL1, EBI3, EFCAB3, EID1, ELANE, ESPL1, FAM178B, FERMT1, FGF21, FKBP5, FLOT1, FLOT2, FMO1,
FMO2, FMO3, FNDC7, FSIP1, FUT1, GAL3ST1, GALNS, GATA6, GBA1, GEMIN8, GFRA2, GLB1, GNAI2, GNG7, GPAT3, GPX3, GRN, HACL1, HDGFL1, HEXA, HRG, HYCC1, ID1, ILDR2, IMPA2,
INHBB, ISYNA1, ITGB5, ITIH3, ITIH4, KCNA2, KCNJ10, KHSRP, KIZ, KLHL31, LCAT, LGI3, LIMD2, LIPA, LPP, LRRC51, LY6D, LYVE1, MAN2B2, MAPK3, MCTP1, MFGE8, MMP14, MORC4, MOV10,
MTNR1B, NAGLU, NEURL1, NIBAN2, NQO1, NUTF2, OSBPL3, OSBPL7, PBX1, PCDH11X, PCK2, PCP4L1, PCTP, PF4, PLD3, PLEKHA4, PPP1R3C, PRKN, PRLR, PSAP, PSAT1, PTBP3, PVRIG, QPCT, RAB3D,
RAD51B, RBM3, RDH5, RHOBTB1, RHOC, RNF152, RORC, RTN4, SIX3, SLC16A5, SLC16A7, SLC18A1, SLC22A5, SLC24A4, SLC27A1, SLC2A8, SLC39A5, SLC48A1, SLPI, SNX12, SRGAP2, STEAP2, STMN1, TANGO2, TAPBP,
TBC1D22A, TENM4, TM4SF1, TMEM156, TMEM176A, TMEM176B, TMEM26, TMPRSS2, TNFSF12, TREH, TRIM24, TSKS, TTPA, UCP2, VLDLR, VPS37B, WNT5B, ZNF3, ZNF385A

Gene list: GSE169155_3_v_7_acetaminophen_mouse
wildtype id apap strain c57bl/6 sex male intraperitoneal injection liver group chronic vs alkbh8def id saline strain c57bl/6 sex male intraperitoneal injection liver group acute (RummaGEO, )
Study: GSE169155
Link: https://rummageo.com/term-search?q=GSE169155
